Gene list: Cloxacillin (sodium)_NCI-H2347
Species: Homo sapiens
Database: Harmonizome dataset Tahoe Therapeutics Tahoe 100M Perturbation Atlas
Description: Cloxacillin (sodium) perturbation in NCI-H2347 cell line (Tahoe Therapeutics)
Set type: drug perturbation
Association: gene-drug perturbation associations by differential expression of gene following drug perturbation
Measurement: gene expression by RNA-seq

Increased expression (100):
- HSP90B1 (heat shock protein 90 beta family member 1)
- HSP90AB1 (heat shock protein 90 alpha family class B member 1)
- PABPC1 (poly(A) binding protein cytoplasmic 1)
- HSP90AA1 (heat shock protein 90 alpha family class A member 1)
- APLP2 (amyloid beta precursor like protein 2)
- NPM1 (nucleophosmin 1)
- MYH9 (myosin heavy chain 9)
- POTEF (POTE ankyrin domain family member F)
- TSC22D2 (TSC22 domain family member 2)
- EEF2 (eukaryotic translation elongation factor 2)
- MSN (moesin)
- ELL2 (elongation factor for RNA polymerase II 2)
- IGFBP3 (insulin like growth factor binding protein 3)
- ZSWIM6 (zinc finger SWIM-type containing 6)
- VEGFA (vascular endothelial growth factor A)
- HNRNPA1 (heterogeneous nuclear ribonucleoprotein A1)
- CCNL1 (cyclin L1)
- SAMD4A (sterile alpha motif domain containing 4A)
- BRD2 (bromodomain containing 2)
- PCBP2 (poly(rC) binding protein 2)
- HNRNPC (heterogeneous nuclear ribonucleoprotein C)
- EEF1A1 (eukaryotic translation elongation factor 1 alpha 1)
- FHIP1A (FHF complex subunit HOOK interacting protein 1A)
- FAM13A (family with sequence similarity 13 member A)
- GBE1 (1,4-alpha-glucan branching enzyme 1)
- TPM3 (tropomyosin 3)
- ABTB2 (ankyrin repeat and BTB domain containing 2)
- GRB10 (growth factor receptor bound protein 10)
- HSPA8 (heat shock protein family A (Hsp70) member 8)
- FNDC3B (fibronectin type III domain containing 3B)
- PPARD (peroxisome proliferator activated receptor delta)
- CANX (calnexin)
- KMT2E (lysine methyltransferase 2E (inactive))
- PPP1R15A (protein phosphatase 1 regulatory subunit 15A)
- ABL2 (ABL proto-oncogene 2, non-receptor tyrosine kinase)
- FXR1 (FMR1 autosomal homolog 1)
- DUSP10 (dual specificity phosphatase 10)
- PAPOLA (poly(A) polymerase alpha)
- EZR (ezrin)
- PTK2 (protein tyrosine kinase 2)
- P4HB (prolyl 4-hydroxylase subunit beta)
- ARIH1 (ariadne RBR E3 ubiquitin protein ligase 1)
- TUFT1 (tuftelin 1)
- NDRG1 (N-myc downstream regulated 1)
- GLS2 (glutaminase 2)
- TMF1 (TATA element modulatory factor 1)
- HNRNPDL (heterogeneous nuclear ribonucleoprotein D like)
- RNF145 (ring finger protein 145)
- AKAP13 (A-kinase anchoring protein 13)
- MCL1 (MCL1 apoptosis regulator, BCL2 family member)
- USP9X (ubiquitin specific peptidase 9 X-linked)
- FOS (Fos proto-oncogene, AP-1 transcription factor subunit)
- EIF4G2 (eukaryotic translation initiation factor 4 gamma 2)
- HIVEP2 (HIVEP zinc finger 2)
- SFPQ (splicing factor proline and glutamine rich)
- EGR1 (early growth response 1)
- PPP1R13B (protein phosphatase 1 regulatory subunit 13B)
- KHDRBS3 (KH RNA binding domain containing, signal transduction associated 3)
- RPL3 (ribosomal protein L3)
- KDM6A (lysine demethylase 6A)
- PRRC2C (proline rich coiled-coil 2C)
- DSPP (dentin sialophosphoprotein)
- YBX1 (Y-box binding protein 1)
- EIF5 (eukaryotic translation initiation factor 5)
- RYBP (RING1 and YY1 binding protein)
- SET (SET nuclear proto-oncogene)
- CHD1 (chromodomain helicase DNA binding protein 1)
- COPA (coat protein complex I subunit alpha)
- RCOR1 (REST corepressor 1)
- DNAJC5 (DnaJ heat shock protein family (Hsp40) member C5)
- USP53 (ubiquitin specific peptidase 53)
- ADAM9 (ADAM metallopeptidase domain 9)
- HUWE1 (HECT, UBA and WWE domain containing E3 ubiquitin protein ligase 1)
- DIAPH1 (diaphanous related formin 1)
- PLEC (plectin)
- GOLGB1 (golgin B1)
- PCM1 (pericentriolar material 1)
- MED13 (mediator complex subunit 13)
- DYRK1A (dual specificity tyrosine phosphorylation regulated kinase 1A)
- YAP1 (Yes1 associated transcriptional regulator)
- SDC4 (syndecan 4)
- POLR2A (RNA polymerase II subunit A)
- NPTN (neuroplastin)
- EEF1G (eukaryotic translation elongation factor 1 gamma)
- MYO5B (myosin VB)
- WWTR1 (WW domain containing transcription regulator 1)
- HNRNPM (heterogeneous nuclear ribonucleoprotein M)
- EPS8 (EGFR pathway substrate 8, signaling adaptor)
- SGMS2 (sphingomyelin synthase 2)
- RPS2 (ribosomal protein S2)
- ANXA5 (annexin A5)
- KTN1 (kinectin 1)
- IFRD1 (interferon related developmental regulator 1)
- EIF4G1 (eukaryotic translation initiation factor 4 gamma 1)
- ZNF654 (zinc finger protein 654)
- TRA2B (transformer 2 beta homolog)
- SPSB1 (splA/ryanodine receptor domain and SOCS box containing 1)
- RBM25 (RNA binding motif protein 25)
- ATP2A2 (ATPase sarcoplasmic/endoplasmic reticulum Ca2+ transporting 2)
- NFKBIZ (NFKB inhibitor zeta)

Decreased expression (100):
- TMSB10 (thymosin beta 10)
- PTMA (prothymosin alpha)
- TPT1 (tumor protein, translationally-controlled 1)
- GAPDH (glyceraldehyde-3-phosphate dehydrogenase)
- FTL (ferritin light chain)
- S100A6 (S100 calcium binding protein A6)
- S100A10 (S100 calcium binding protein A10)
- RPL35A (ribosomal protein L35a)
- ACTG1 (actin gamma 1)
- YWHAZ (tyrosine 3-monooxygenase/tryptophan 5-monooxygenase activation protein zeta)
- TM4SF1 (transmembrane 4 L six family member 1)
- LPP (LIM domain containing preferred translocation partner in lipoma)
- IFI27 (interferon alpha inducible protein 27)
- WSB1 (WD repeat and SOCS box containing 1)
- ERO1A (endoplasmic reticulum oxidoreductase 1 alpha)
- TMSB4X (thymosin beta 4 X-linked)
- ITGA2 (integrin subunit alpha 2)
- CCND1 (cyclin D1)
- IFI6 (interferon alpha inducible protein 6)
- HIF1A (hypoxia inducible factor 1 subunit alpha)
- RPL34 (ribosomal protein L34)
- LAMB3 (laminin subunit beta 3)
- CD2AP (CD2 associated protein)
- NPEPPS (aminopeptidase puromycin sensitive)
- SOX4 (SRY-box transcription factor 4)
- ISG15 (ISG15 ubiquitin like modifier)
- RPL23 (ribosomal protein L23)
- CSTB (cystatin B)
- IFITM3 (interferon induced transmembrane protein 3)
- TMEM123 (transmembrane protein 123)
- GNAS (GNAS complex locus)
- RPS24 (ribosomal protein S24)
- COXFA4L3 (cytochrome c oxidase associated subunit FA4L3)
- LIMCH1 (LIM and calponin homology domains 1)
- RPLP1 (ribosomal protein lateral stalk subunit P1)
- LMO7 (LIM domain 7)
- MT2A (metallothionein 2A)
- RPLP2 (ribosomal protein lateral stalk subunit P2)
- FN1 (fibronectin 1)
- PGK1 (phosphoglycerate kinase 1)
- LY6E (lymphocyte antigen 6 family member E)
- CALM2 (calmodulin 2)
- RPS19 (ribosomal protein S19)
- FBXO32 (F-box protein 32)
- MYL12A (myosin light chain 12A)
- VIM (vimentin)
- IFITM1 (interferon induced transmembrane protein 1)
- RPS13 (ribosomal protein S13)
- IFI16 (interferon gamma inducible protein 16)
- CD63 (CD63 molecule)
- RPLP0 (ribosomal protein lateral stalk subunit P0)
- RPS25 (ribosomal protein S25)
- FAM162A (family with sequence similarity 162 member A)
- KRT7 (keratin 7)
- SLC38A1 (solute carrier family 38 member 1)
- LAMC2 (laminin subunit gamma 2)
- RPS23 (ribosomal protein S23)
- MDK (midkine)
- RAD21 (RAD21 cohesin complex component)
- ARL6IP1 (ARL6 interacting reticulophagy regulator 1)
- ARF1 (ARF GTPase 1)
- RPL8 (ribosomal protein L8)
- H1-0 (H1.0 linker histone)
- RPS21 (ribosomal protein S21)
- CAVIN1 (caveolae associated protein 1)
- F3 (coagulation factor III, tissue factor)
- BASP1 (brain abundant membrane attached signal protein 1)
- RPS14 (ribosomal protein S14)
- KRT18 (keratin 18)
- RPL12 (ribosomal protein L12)
- CTSB (cathepsin B)
- PARP14 (poly(ADP-ribose) polymerase family member 14)
- RPS29 (ribosomal protein S29)
- ANXA2 (annexin A2)
- NUCKS1 (nuclear casein kinase and cyclin dependent kinase substrate 1)
- HLA-E (major histocompatibility complex, class I, E)
- RPL32 (ribosomal protein L32)
- BZW1 (basic leucine zipper and W2 domains 1)
- ZBTB20 (zinc finger and BTB domain containing 20)
- NPC2 (NPC intracellular cholesterol transporter 2)
- TPM4 (tropomyosin 4)
- SACK1A (scaffolding CK1 anchoring protein A)
- RPL19 (ribosomal protein L19)
- RPS8 (ribosomal protein S8)
- HLA-B (major histocompatibility complex, class I, B)
- PJA2 (praja ring finger ubiquitin ligase 2)
- H3-3B (H3.3 histone B)
- SEMA4B (semaphorin 4B)
- HSPB1 (heat shock protein family B (small) member 1)
- MYL12B (myosin light chain 12B)
- CTSD (cathepsin D)
- HMGA1 (high mobility group AT-hook 1)
- RPL36A (ribosomal protein L36a)
- ZNF217 (zinc finger protein 217)
- SLC25A36 (solute carrier family 25 member 36)
- RPS27A (ribosomal protein S27a)
- KRT19 (keratin 19)
- RPL38 (ribosomal protein L38)
- ARPC2 (actin related protein 2/3 complex subunit 2)
- AP3B1 (adaptor related protein complex 3 subunit beta 1)
